Silenced gene: OSBP
Species: Homo sapiens
Database: CM4AI KOLF21J CRISPRi Gene Perturbation Atlas, Harmonizome

Up-regulated genes (230):
MMP10 PRR29 TXLNB ABCA9 DDX4 CCNI2 THAP6 SHISA2 CILK1 ESYT3 ACAT1 TEX52 LTBP2 KCNC2 PFKFB1 RASA4B CORO6 ZNF583 GARIN6 ARMC8 TTC24 LOC112694756 PCDHGA7 ATP10B DLK1
DMRT2 SLC45A2 SPINK14 FBXW5 ABCB1 SAMD7 DRC3 PPIG ASGR2 IL11RA C9orf57 MAMDC4 PLA2G1B GOLGA2 ARSI PCDH8 ACSL5 MMP23B ADTRP TBX22 TLDC2 HSD17B2 ZAR1L RAB27B UBE2G2
LILRB3 ADAM21 SLC23A3 FRAT2 DBH PCDHB10 NOTCH2NLR ZC2HC1B ZKSCAN1 NACA2 ZNF706 CCSER1 KRI1 PDE7B AHSG SLC6A12 SLC10A5 DRC5 LHFPL4 PRR18 GOLGA6L7 LCN10 SIRPB1 OLIG1 SP5
ZPLD1 PADI1 POU2AF1 DUXB SMIM31 GSDMC INSRR PCDHA2 CLEC19A NPFF PPFIA4 WDR87 C16orf78 DBNDD2 TBC1D23 FAM133A H2BW1 CTSL ADAMTSL5 PTPN22 HHEX ULK1 PARP10 CNTN2 PRDM16
WFDC11 AQP3 TM4SF20 JSRP1 GNA15 PTPN13 LRRN4 RASGRP3 POTEF FZD9 ROPN1B BBOF1 ZNF217 NBPF14 RAB36 ALDH3A1 TTC22 FAM209A A3GALT2 SPDYE2B MT1A IP6K3 CLIP4 CHI3L2 NCAM1
WDR46 CBX2 PABIR1 MNAT1 TBC1D3L MAGEB17 CRYBB2 GZMM HPX RNASE6 HAO2 FOXP2 MAPK8IP2 RGS21 RSPH1 SCNN1B KCNH3 SMCP ATOH8 CREM GDNF IL3RA SERPINB8 UNC13C PRH2
SLC22A16 OR51I2 ISLR HUS1B SPNS3 AP2A1 GCKR MS4A7 ZNF471 RBM39 TMEM132E TAS1R1 ST6GALNAC2 GABBR2 CDH26 FAM76A ABCB11 SHBG CREB3 RSPH4A CDSN FIBIN SHOX2 HSPA1L EOMES
SMIM17 LOC124902694 FAM86B2 TEX12 ATP4B TES ALPK2 C1orf141 PANK2 INHA CFAP206 NME5 MAGED4 VSTM2A VAX2 BCL2L13 TRPV1 AP3S1 ATP4A CD3E CCER2 NNMT GAPDHS KIF20A KLHL31
IL10RB ALOX5AP NPC1 USH1G PTPN7 TP53INP2 MYOC SLC11A1 MYOCOS ZNF132 SKOR1 PIGZ LSMEM1 CD276 ATOH1 PIK3C2G H1-6 TMEM156 CDK5R2 NYAP2 ARL13A EP300 CMKLR2 EFNA3 OXT
FMN2 BCL2L15 COX6A2 SMIM45 WFIKKN1
